Gene set: CPC014 SKB 24H-ei-346-10.0
Species: Homo sapiens
Database: Enrichr library LINCS L1000 Chem Pert
Set type: genes differentially expressed after treatment with a drug or compound
Resource: https://clue.io/

Up-regulated or higher (92):
ABHD4 ABRAXAS2 ACTN2 ADI1 ADRA1A AHNAK AKR1C2 ALDOB APOC4 ARID5A ASGR1 ASGR2 ATF6 ATRX B4GALT1 BBLN BCAP29 BGN BHMT2 BUB1 C5 CADM1 CASP1 CAV2 CCL25
CCP110 CCPG1 CD209 CD40 CDK5R1 CELSR3 CFP CHEK2 CHRNA5 CNPPD1 COL8A2 COLEC10 COPS7A CPED1 CPSF1 CROCC CUL5 CYLD CYP2J2 CYP2W1 DBT DLG1 DNAJB1 DNMT3L DTX3
EFCAB14 EHD1 EPN2 ETV6 FAM174B FBN1 FRS3 FSCN1 GADD45A GNAQ GNL3L GRID2 GRTP1 GUF1 HPRT1 HS2ST1 HSBP1 KHDC4 KLHL21 MINDY1 MPC2 MRPS2 NOP16 NUDT21 PAPPA2
PCK2 PPP1R17 PRKAG2 PSMD2 QTGAL RAB31 REG1CP RIN1 RPS6 RRP8 RTN2 STXBP2 VAPB VAV3 ZSCAN5A ZSWIM1 ZWILCH

Down-regulated or lower (128):
- BCAR3 (BCAR3 adaptor protein, NSP family member)
- DCAF8 (DDB1 and CUL4 associated factor 8)
- RBM6 (RNA binding motif protein 6)
- AKIRIN2-AS1
- IKBKB (inhibitor of nuclear factor kappa B kinase subunit beta)
- HLA-DMA (major histocompatibility complex, class II, DM alpha)
- P2RY14 (purinergic receptor P2Y14)
- EPHA3 (EPH receptor A3)
- DRD1 (dopamine receptor D1)
- GJB3 (gap junction protein beta 3)
- ACAA2 (acetyl-CoA acyltransferase 2)
- ARHGAP25 (Rho GTPase activating protein 25)
- VPS26C (VPS26 endosomal protein sorting factor C)
- BCLAF1 (BCL2 associated transcription factor 1)
- ETAA1 (ETAA1 activator of ATR kinase)
- RAD51B (RAD51 paralog B)
- NPHS2 (NPHS2 stomatin family member, podocin)
- CDK7 (cyclin dependent kinase 7)
- GSTK1 (glutathione S-transferase kappa 1)
- CFLAR (CASP8 and FADD like apoptosis regulator)
- CDC14B (cell division cycle 14B)
- IFRD1 (interferon related developmental regulator 1)
- CYP2A6 (cytochrome P450 family 2 subfamily A member 6)
- ADAMTS13 (ADAM metallopeptidase with thrombospondin type 1 motif 13)
- PUS7L (pseudouridine synthase 7 like)
- ITGBL1 (integrin subunit beta like 1)
- TESK1 (testis associated actin remodelling kinase 1)
- EYA2 (EYA transcriptional coactivator and phosphatase 2)
- ULK2 (unc-51 like autophagy activating kinase 2)
- EHMT1 (euchromatic histone lysine methyltransferase 1)
- ATXN2L (ataxin 2 like)
- HDAC6 (histone deacetylase 6)
- APBB2 (amyloid beta precursor protein binding family B member 2)
- AQP1 (aquaporin 1 (Colton blood group))
- TMEM94 (transmembrane protein 94)
- HBB (hemoglobin subunit beta)
- ABI2 (abl interactor 2)
- BLCAP (BLCAP apoptosis inducing factor)
- CENPE (centromere protein E)
- AURKA (aurora kinase A)
- LGR4 (leucine rich repeat containing G protein-coupled receptor 4)
- GSTM1 (glutathione S-transferase mu 1)
- POP4 (POP4 ribonuclease P/MRP subunit)
- FAM149B1 (family with sequence similarity 149 member B1)
- NPHS1 (NPHS1 adhesion molecule, nephrin)
- KAT7 (lysine acetyltransferase 7)
- ATP8B2 (ATPase phospholipid transporting 8B2)
- CLCNKB (chloride voltage-gated channel Kb)
- GTF3C2 (general transcription factor IIIC subunit 2)
- AMACR (alpha-methylacyl-CoA racemase)
- CD58 (CD58 molecule)
- MTCL1 (microtubule crosslinking factor 1)
- MAPKAPK5 (MAPK activated protein kinase 5)
- CHD7 (chromodomain helicase DNA binding protein 7)
- ATG4A (autophagy related 4A cysteine peptidase)
- COIL (coilin)
- IFNA14 (interferon alpha 14)
- GPR88 (G protein-coupled receptor 88)
- XBP1 (X-box binding protein 1)
- AKR1A1 (aldo-keto reductase family 1 member A1)
- CEP85 (centrosomal protein 85)
- ALDH1L1 (aldehyde dehydrogenase 1 family member L1)
- NSG1 (neuronal vesicle trafficking associated 1)
- ATRAID (all-trans retinoic acid induced differentiation factor)
- BAZ2A (bromodomain adjacent to zinc finger domain 2A)
- CDC42EP4 (CDC42 effector protein 4)
- CLN3 (CLN3 lysosomal/endosomal transmembrane protein, battenin)
- GBE1 (1,4-alpha-glucan branching enzyme 1)
- ATP6V0A1 (ATPase H+ transporting V0 subunit a1)
- CHRNA4 (cholinergic receptor nicotinic alpha 4 subunit)
- MDN1 (midasin AAA ATPase 1)
- ITIH3 (inter-alpha-trypsin inhibitor heavy chain 3)
- CDKN2D (cyclin dependent kinase inhibitor 2D)
- ADAM17 (ADAM metallopeptidase domain 17)
- CEP97 (centrosomal protein 97)
- ACBD3 (acyl-CoA binding domain containing 3)
- ARHGAP33 (Rho GTPase activating protein 33)
- CAPN3 (calpain 3)
- ALPL (alkaline phosphatase, biomineralization associated)
- IFNW1 (interferon omega 1)
- TEK (TEK receptor tyrosine kinase)
- CR2 (complement C3d receptor 2)
- NPHP4 (nephrocystin 4)
- ARID3B (AT-rich interaction domain 3B)
- CAPRIN1 (cell cycle associated protein 1)
- DEFB1 (defensin beta 1)
- LMF2 (lipase maturation factor 2)
- GRN (granulin precursor)
- BAD (BCL2 associated agonist of cell death)
- EIF2B3 (eukaryotic translation initiation factor 2B subunit gamma)
- PIGB (phosphatidylinositol glycan anchor biosynthesis class B)
- AHCYL2 (adenosylhomocysteinase like 2)
- CCL5 (C-C motif chemokine ligand 5)
- ACSF2 (acyl-CoA synthetase family member 2)
- GGCX (gamma-glutamyl carboxylase)
- CENPC (centromere protein C)
- AK2 (adenylate kinase 2)
- ALG12 (ALG12 alpha-1,6-mannosyltransferase)
- AMPD1 (adenosine monophosphate deaminase 1)
- SMNDC1 (survival motor neuron domain containing 1)
- CD52 (CD52 molecule)
- PRPF18 (pre-mRNA processing factor 18)
- BHLHE40 (basic helix-loop-helix family member e40)
- AGRN (agrin)
- AKAP8L (A-kinase anchoring protein 8 like)
- CLN5 (CLN5 lysosomal BMP synthase)
- HOOK1 (hook microtubule tethering protein 1)
- SLC5A6 (solute carrier family 5 member 6)
- ASAP3 (ArfGAP with SH3 domain, ankyrin repeat and PH domain 3)
- KBTBD11 (kelch repeat and BTB domain containing 11)
- KYAT3 (kynurenine aminotransferase 3)
- IDH2 (isocitrate dehydrogenase (NADP(+)) 2)
- FFAR2 (free fatty acid receptor 2)
- DENR (density regulated re-initiation and release factor)
- LBR (lamin B receptor)
- IKBKE (inhibitor of nuclear factor kappa B kinase subunit epsilon)
- ATP9A (ATPase phospholipid transporting 9A)
- LHCGR (luteinizing hormone/choriogonadotropin receptor)
- APOE (apolipoprotein E)
- CPNE6 (copine 6)
- FOSL1 (FOS like 1, AP-1 transcription factor subunit)
- LINC01565 (long independently transcribed non-coding RNA 1565)
- DUSP22 (dual specificity phosphatase 22)
- EML3 (EMAP like 3)
- CA4 (carbonic anhydrase 4)
- FTH1P5 (ferritin heavy chain 1 pseudogene 5)
- AP2B1 (adaptor related protein complex 2 subunit beta 1)
- ARSD (arylsulfatase D)
